DNAJB2
Homo sapiens, Harmonizome dataset CM4AI KOLF21J CRISPRi Gene Perturbation Atlas

DnaJ (Hsp40) homolog, subfamily B, member 2. This gene is almost exclusively expressed in the brain, mainly in the neuronal layers. It encodes a protein that shows sequence similarity to bacterial DnaJ protein and the yeast homologs. In bacteria, this protein is implicated in protein folding and protein complex dissociation. Alternatively spliced transcript variants encoding different isoforms have been described for this gene. [provided by RefSeq, Jul 2011] (NCBI Entrez Gene Database, 3300)

Set type: gene perturbation
Association: gene-gene perturbation associations by differential expression of gene A following perturbation of gene B
Measurement: gene expression by RNA-seq

Increased expression (222):
BSND, GPR26, ADAD2, MYOM2, HCRTR2, ANKRD34A, NRROS, CXCL1, ADAMTSL2, CACNG1, RPL3L, C19orf67, TLX2, TUBB8, CD14, TXNDC8, MAGEA6, FGL2, GLUD2, TNNI1, DDN, UCP3, PDE7B, CEP295NL, FSCN2,
LRRC10B, PRR22, LVRN, TMEM132C, OR6J1, TLDC2, FGF7, PCDHGA12, SOST, TWIST1, RBP3, GYS2, LUZP1, VSX1, LGI1, LONRF3, S100A1, S100A5, GNRHR, LRRC61, HBZ, CRYGA, OXT, B3GNT8, AREG,
C1orf232, RHCE, DUSP9, STMN4, PROX2, OR1C1, WNT16, RAB31, IMPG1, NKAP, ZNF705D, HBG2, GPX6, YIPF7, H2BK1, FYB2, MYMK, TEX46, SPDYE9, CALHM5, RTL9, CPHXL2, TTLL13, ELFN1, SYT15,
FAM107B, MAGEB3, RRAGB, THSD8, ZNF99, SLC22A16, MS4A6E, SRPX2, CFHR3, SIX3, AGTR1, GOLGA6L4, AMHR2, SLC22A25, HNF1B, ROPN1, ABCB11, LRRC72, CELA2A, FAM186A, MIP, TLR7, IL6, ITFG2, KLRC2,
NIM1K, ADAM2, TCP11X2, HUS1B, CGB2, ODF1, DRD2, EVPLL, ISLR, SAFB2, TMEM61, SLC32A1, GLOD5, MR1, SUPT20HL1, GP5, EFCAB9, UBQLNL, BTNL3, BTNL9, CXCR4, CXCR5, P2RX1, KLK12, POU4F1,
CITED1, KCNA1, OTP, CASQ1, BTG1, SLC36A2, EIF4E1B, ITGAM, AZIN1, RAPGEF1, ALDH3A1, CHRNA2, CHIT1, LY96, SULT1E1, AMH, SMIM17, PLA2G12B, IP6K3, BCL2L15, CHST5, ZSCAN4, ZNF132, TBC1D26, DMRTC1,
GRAP2, DUOXA1, PRAP1, EPX, EPO, VTCN1, CD8A, CD80, GH2, TRPM2, GCM2, TGM4, MT1A, ANKRD30A, GPD1, NEUROD1, LPA, PADI4, FEZF2, KRT13, RASGEF1C, GREM1, HEPN1, TGM7, SLFN12L,
AGR2, MAN1B1, HCN4, APOBEC3H, KCNAB1, DNAJC5G, NR1I3, ZNF597, EIF3I, RFX7, CSNK2A2, ASIC1, EMP3, SCAF1, ADCY4, FZD1, C1QTNF1, NAA30, VPS37A, POMC, MAGEL2, ATP5PO, ALS2CL, CFAP126, TRPV2,
CENPT, GRIA4, GPR176, PARPBP, MRE11, ZNF136, BORCS5, RBFOX2, DDHD2, SEC14L2, TAF5, ZDHHC22, MRPS21, LPAR1, CTTNBP2, PKHD1, GPHRA, TRMT2A, ANKRD31, DOP1A, SLC22A31, ZNF706

Decreased expression (79):
TDRD1, HTR6, HRH3, ATL2, LHCGR, MAP1LC3C, CCDC158, TMEM132E, LOC124900192, PRRT1, MAPK8IP2, MYCL, HYDIN, MDH1B, C12orf75, GPR22, ZNF467, CD101, KATNB1, UBR1, FAM180A, SPDYE17, KRT222, LRRIQ3, GOLGA8H,
MED1, TPPP3, GPR68, SMIM43, APOBEC2, NYX, MEIS1, ABCB4, CTXN2, ADAM8, NGEF, RFC1, H4C1, BAHCC1, CD200R1, KLK5, FCER1G, NUB1, SPMIP4, SIAH3, SERF1B, PCDH9, PFKFB1, EYA4, TMOD1,
SSR2, RPS27, TMT1A, GSK3A, KAZN, MORF4L2, SLC35G2, CEP170, VMA21, C2, PDPR, H2AC25, C17orf67, ERG28, BDH1, ZNF629, PM20D1, PPP2CA, SEZ6L, CSDE1, FAT2, TMEM131L, SLC71A1, NIPA2, MFN1,
AMMECR1L, OGDH, CEP83, DSN1
